Gene list: CPC013 VCAP 24H-st4066738-10.0
Species: Homo sapiens
Database: Enrichr library LINCS L1000 Chem Pert
Set type: genes differentially expressed after treatment with a drug or compound
Resource: https://clue.io/

Up-regulated or higher (77):
AAGAB, ACTL8, ADGRB3, AIMP2, AKT1, ALDH6A1, AP3S2, APOE, ARHGEF7, ARID5B, ARPP19, ART3, ATG12, ATXN7L1, AURKA, AZI2, BABAM2, BAIAP2, BCAT1, BLK, BLNK, BLOC1S1, BNC2, BTC, BTK,
CALM1, CAST, CDC14A, CDK1, CDKN2D, CLPP, COG7, COL19A1, CREBBP, CRYGA, CSNK1G1, CXCR1, CYFIP1, DNAAF2, DNAH3, EIF2D, EIF4E2, EIF4EBP2, EPRS1, ERBB3, ESRRA, ETHE1, EVA1B, FAHD2A, FBXO11,
FMO3, FN1, FOXG1, GABRP, GNAQ, GNG11, GPATCH8, GREM2, GYS1, H4C4, HESX1, HNRNPH2, HSPH1, IGHM, INPP4B, LINC00588, LOXL1, LTA, NRIP1, NUBP2, PTPN6, RBM48, SCP2, SLC35F2, TP53,
ULK2, ZNF862

Down-regulated or lower (87):
ABR ACLY ADIPOR2 ANK1 ARHGEF18 ATF1 ATOSB BNIP3 CALU CASP1 CDK16 CLCNKB CMAS CRELD2 CUL9 DLEC1 DTX2 ELOVL6 ENDOU EYA2 EZH2 FAT1 GM2A HSPG2 HTR3A
IFNA14 IFNGR1 IGFALS IKBKB IKBKE IL12A IMPDH1 INPP5D IQSEC3 ITPR1 KAT2B KAT8 KCNA10 KCNA2 KDM4A KDM6A KLK13 KRAS LHX1 LIN7A LPCAT4 MAB21L1 MCF2L MCUR1 NOX1
NOX4 NPAS2 NPEPL1 NPM1 NPM3 NR3C1 NR4A3 NTRK2 NUP188 OR2W1 PKLR PPIA PPP4C PPP6R1 PRAMEF11 PRKCI PYY RAB4A REEP4 RPA1 RREB1 SHTN1 SYTL2 TAF4 TAF6
TAX1BP1 TBC1D1 TBX10 TCF7L2 TCFL5 TEAD3 TGFBR2 TIMP3 TPSB2 XPO6 ZNF492 ZNHIT2
